# K562 VELIPARIB 10NM 24H

Organism: Homo sapiens
Source: Enrichr library Sciplex Drug Perturbation Signatures 2025
Set type: genes differentially expressed after treatment with a drug or compound
Resource: https://jaspar.elixir.no/

Up-regulated or higher (500):
ABCB8, ABCC1, ABHD2, ACAP2, ACD, ACSS2, ACTR3C, ACVR2B, ACYP2, ADAM10, ADAM17, ADAMTS14, AFF1, AFF4, AK3, AK8, AKIRIN1, ALDH1A2, ALDOC, ANAPC5, ANGPT1, ANKRD27, ANKRD28, ANKRD36C, AP2B1,
ARFGEF1, ARHGAP1, ARHGAP15, ARHGAP17, ARID3A, ARIH1, ARRDC3, ARTN, ATAD2, ATF6, ATG10, ATG13, ATG4B, ATP11B, ATP5F1E, ATP5MG, ATP5PF, ATP6V0A1, ATRX, AUH, BAIAP2, BAZ2B, BCAP31, BCOR, BIN3,
BMP2K, BRD4, BRPF3, BSG, BTAF1, BUB1, CALR, CALU, CAMKMT, CAP1, CCDC47, CCDC66, CCDC91, CCZ1B, CDC37, CDC73, CDK13, CDV3, CENPH, CEP76, CEP85, CFAP161, CHAF1A, CHD9, CIZ1,
CLSPN, CLTC, CLYBL, CNST, CNTN5, CORO1C, COX5B, COX7C, CPED1, CPQ, CRKL, CTBP2, CTSB, CTSD, DCAF6, DCP2, DENND4C, DENND5A, DHDDS, DHRS7B, DIAPH1, DIP2B, DNAJC11, DNM2, DOK7,
DPEP2, DPP9, DYNC2I1, EEFSEC, EFR3A, EGFL7, EIF2AK1, EIF2AK4, ENPP3, ENSA, EPB41, ERBIN, EXOC4, EXOC6, EZR, FAM120B, FAM13A, FAM193A, FAM193B, FASN, FDPS, FLNB, FNBP1, FRYL, FTH1,
FTL, FUBP1, FUBP3, GALNT11, GAPDH, GDI2, GHITM, GLYAT, GMPR, GNAQ, GNB1, GNB2, GNPDA1, GOLM2, GOLPH3L, GON4L, GOPC, GP6, GPC5, GPCPD1, GRB2, GREB1, GSPT1, GSR, GTF2H5,
GTF3C2, GTSE1, H2AC6, H2AZ2, HADHB, HAT1, HBA1, HBE1, HBG1, HBG2, HDGF, HECTD4, HIP1, HIPK1, HLA-E, HMBS, HMGCS1, HMMR, HNRNPA1, HNRNPC, HNRNPR, HOOK2, HS2ST1, HS3ST3A1, HSF1,
HSP90AA1, HSP90AB1, HSP90B1, HYOU1, IARS1, IBTK, IGF2R, IL6ST, INSIG1, INTS8, INVS, IP6K1, IPO11, IST1, ITFG1, ITGAV, IWS1, JTB, JUP, KANSL1, KCNH2, KCNH8, KCTD11, KDM4B, KDM6A,
KEAP1, KHSRP, KIAA0513, KIF21A, KIF2A, KMT2C, KTN1, LAMP2, LARP4B, LATS1, LCOR, LIMS1, LMLN, LOC112694756, LPIN2, LRCH3, LRIF1, LRP1B, LRPPRC, LSM2, LSM7, LYN, MACROD1, MAGOHB, MAGT1,
MAP2K1, MAP2K4, MAPK1, MAPKAP1, MAPKAPK2, MARCHF3, MARCHF6, MARK2, MARK3, MAST4, MBOAT2, MBOAT7, MCM3AP, MECP2, MED13L, MEF2A, MFHAS1, MICAL3, MICU1, MLEC, MLLT10, MMAB, MPHOSPH9, MRPL13, MRPS35,
MSN, MTDH, MTF2, MTHFR, MTIF2, MTR, MUSK, MYADM, MYCBP2, MYLIP, MYO19, NAA40, NAMPT, NARS2, NBAS, NCOA6, NDUFV3, NEK7, NFATC3, NOP56, NOSIP, NOSTRIN, NPRL3, NRIP1, NUCB1,
NUP58, OAZ1, ODR4, OGA, ORAI2, OSBP, P4HA1, P4HB, PABPC1, PACSIN2, PBRM1, PCDHB16, PCNT, PDPK1, PEAK1, PFKFB4, PGK1, PGRMC2, PHACTR2, PIK3C2A, PKD1, PLOD1, PLOD3, POFUT4, POLK,
PPIB, PPM1H, PPP1R10, PPP1R9B, PRDM2, PRDX2, PRKDC, PRKN, PRPF40A, PRR11, PRR16, PRRC2A, PSMD1, PTMA, PTP4A2, QPRT, RAB11FIP1, RAB31, RAB40C, RABGAP1, RALGAPB, RANGAP1, RAP1A, RAPGEF1, RARS2,
RBM4, RDX, RERE, REV3L, RFESD, RFX7, RHOBTB3, RHOG, RIOK3, RIPOR3, RNF121, RNF167, ROCK1, RPL12, RPL13A, RPL14, RPL15, RPL18, RPL3, RPL32, RPL35A, RPL36, RPL37, RPL37A, RPL4,
RPL8, RPLP0, RPLP1, RPRD1A, RPS10, RPS11, RPS16, RPS18, RPS2, RPS23, RPS24, RPS27, RPS4X, RPS5, RPS8, RPS9, RPSA, RSRP1, RYBP, SAMD1, SAMTOR, SARS2, SCD, SCG3, SEC24A,
SEL1L3, SFTPA2, SGMS1, SHTN1, SIL1, SIRAL2, SLC10A7, SLC17A5, SLC20A1, SLC25A15, SLC25A37, SLC38A2, SLC6A8, SLC7A1, SLC7A2, SLCO2B1, SLTM, SMARCC2, SMG1, SMPD4, SNRNP200, SNRNP70, SNTA1, SNX25, SNX9,
SP3, SPPL2B, SQLE, SQSTM1, SRP54, SRPK1, SRSF11, ST3GAL2, STARD7, STAT3, STAU1, STK40, STX18, STX3, STXBP3, STXBP5, SUCO, SULF2, SUPT16H, SUPT6H, SYCP2L, SYNRG, SYVN1, TADA2A, TALDO1,
TANK, TAOK1, TAPBP, TBPL1, TCF25, TCF3, TENM1, TENT5A, TFRC, TGOLN2, THOC2, THRAP3, TLK1, TMBIM6, TMED3, TMEM120B, TMEM164, TMEM165, TMEM181, TMEM41A, TMEM50A, TNIK, TNK2, TOR1B, TPM3,
TRIM33, TSC22D2, TSLIG3B, TUBGCP5, TUSC3, TXLNG, UBAP2, UBE3C, UBE4B, UBN2, UBQLN1, UBXN4, UBXN7, UNC13D, URGCP, USO1, USP15, USP24, USP37, USP4, USP48, USP8, USP9X, VPS26A, WAC,
WDFY1, WDR12, WDR37, WDR4, WDR43, WDR76, WNK1, XIAP, XRN1, XRRA1, YES1, ZBED4, ZDHHC14, ZFP36L1, ZHX1, ZNF160, ZNF3, ZNF586, ZNF644, ZNF652, ZNF800, ZNF81, ZNRF1, ZRANB3, ZZZ3

Down-regulated or lower (500):
MKI67, CDYL, GMDS, OSBPL6, MACF1, AP3D1, ZNF367, GART, GFM1, KIF18B, NSMAF, RREB1, ERI1, ZC3H8, NR6A1, DLGAP3, FAF2, EIF2B3, CAMK2G, ELOF1, VPS13A, URB1, FOXP1, CDC45, PPM1E,
MBD5, BTNL9, MCPH1, KBTBD2, DIDO1, DOCK11, MSH2, ENO1, MCU, NUCB2, YARS1, ATAD5, GRAP2, MRPS18B, ABHD3, KIAA0319L, ARHGAP6, ARHGAP11B, ANKLE2, MIER1, ZCCHC10, POLE2, ADIPOR2, OSBPL3, ARHGEF2,
CTDSPL2, FBH1, COMMD10, MSI2, NMU, GPHN, STK4, FAM133B, NAV1, SRSF10, VDAC3, LUZP1, GLG1, UPF2, HOOK3, NEDD4L, ZFAND3, CSE1L, TET3, CDR2, TIMP1, BRAF, HNRNPA2B1, NCAM2, PLIN4,
TPR, MCUR1, ENOSF1, CNOT10, STRN3, BCAT1, TLN1, PTPRA, NR2C2, RAB11A, FASTKD1, BRCA2, TTF2, G3BP1, EXOC6B, FAM117A, CEP192, MRTFA, DROSHA, IPO9, NLK, OTUD7B, FLNA, JARID2, FBXL5,
LRRC69, CAPZA1, AMBRA1, ZFPM2, NIBAN1, SLC25A21, NDC1, FANCA, MON2, ARL15, MAPK8IP3, IMMP2L, RRAS2, ANKS1A, MMS22L, HSPG2, SAMSN1, SGO1, ZC3HC1, PI4KA, RXYLT1, MFSD11, MED12, NFIA, RNF216,
PRKAR2B, MBNL1, ARID4B, FAM171A1, SMCHD1, LARP1, RYR1, SLC20A2, PRKRA, DFFA, DHX57, RPTOR, MPG, SLC39A11, RHEB, ZNF638, DIAPH3, PARD3B, HSPB1, TXK, AAK1, KPNB1, ERI3, BLM, PAICS,
GPR137, SMARCA4, ABL1, NOL4L, WDR82, WRN, KPNA6, MAP2K5, XPO4, POLR3G, FAF1, SLC25A17, ZDHHC17, VWDE, SLC33A1, SORCS1, WWOX, PDXK, MEIS2, CAMSAP2, FGD6, SH2B3, MLXIP, LTBP1, ZNF518A,
RPL7L1, EIF4G3, SOX6, SH3BP5, CARD8, ZBTB38, GALNT10, TNPO2, DBT, CSDE1, SCN9A, PIP5K1B, SRRM1, GNAI3, EML4, SUSD1, SCFD2, DDX10, ASH2L, CORO2A, TFCP2, NDE1, TNFAIP8, PTK2, ZMYM2,
MTHFD1L, TSPAN14, RNF24, UBE3D, MAN1A2, ALPK1, AFG1L, SMIM44, RELN, ZFC3H1, ATP13A3, ADNP, TAC4, TMPO, NUP88, H4C8, PPP1R21, CMSS1, CNTNAP2, KAT2B, ANKIB1, SLC38A10, CFAP299, JMJD1C, ILRUN,
NUP54, GAB2, ERP44, KLHL22, TACC1, NEDD4, CAPZA2, PSMB7, CADM2, NFYC, BICRAL, SCAND3, HIPK3, MCM7, CDC25C, NUP98, SIPA1L1, HIRA, RPLP2, TRIM37, AP3B1, THOC1, BICD1, TAF15, RAD17,
AHI1, AIG1, TBL1X, PDLIM1, FCHSD2, SIK2, ALMS1, GLMN, SERBP1, SSBP2, ANTXR2, POU2F1, MIB1, NEK1, GATAD2A, B4GALT5, PREPL, DNMT3B, SCARB1, ZNF146, ARHGAP18, PDS5A, MRTO4, PRELID2, SON,
VPS13D, DIXDC1, NQO1, HNRNPF, MED13, YME1L1, PTPN7, MRNIP, PRMT3, XRCC4, CNPY2, ATP2B4, RAB7A, ZFYVE9, CKAP5, LRP6, NEB, MROH1, MYO6, SACK1H, ARHGAP24, STAU2, MAML2, MYO16, KIF13A,
PANK3, DNASE1, MRTFB, HM13, NME7, ANLN, CENPL, NALF1, FYN, UBA6, CEP152, MAN2A1, ATAD2B, KLHDC4, MCCC1, ARHGEF3, NRBP1, INTS3, TTC21B, RNF213, GFPT1, CLINT1, DYNC1H1, DCAF10, URM1,
PRDX4, DMD, HUWE1, TTC7B, UVRAG, ZBTB11, ITPR1, ELOVL5, HDAC8, CDK8, RPL29, XPO1, ADAT2, SHCBP1, PRKCA, EIF3H, CLTCL1, TXNRD1, SOS1, ZMPSTE24, AURKA, SFMBT2, NT5C3A, HLCS, LONP1,
ZNF609, GTF2I, VPS72, TENT4A, NSMCE2, TRAPPC9, ATF7IP2, NCOR1, DDX17, RPL31, CCSER2, RBM6, PNPT1, BRCA1, GTPBP10, MZF1, CBL, RHOT1, ETV6, POLA1, XPO7, PCED1B, ECPAS, NDUFV1, TPX2,
NBPF1, PEX14, DESI2, DNAJC9, CTIF, DOCK8, LMNA, PRRC2B, RIMKLB, CEP85L, RABGAP1L, DLG1, DGCR2, TRIM4, NF1, EIF3M, NUP107, TYW1, PICALM, SCMH1, SLC35D4, PCDH9, SEPTIN6, MAP3K5, CNKSR3,
GLCCI1, MAP4, RBL1, AOPEP, ARG2, SLF2, TSLIG1, PPA1, ITGB3BP, PCM1, CFH, MINDY2, CR1L, RAPGEF2, H2BC11, YBX3, ACTN4, PUS7, SERF2, MAN1A1, ARID1B, NOC2L, HMGXB4, FNDC3B, FGF13,
PFKFB3, AFG2A, ST8SIA6, SLC9A1, EPRS1, RC3H1, SND1, SUPT3H, ZNF280D, BRIX1, NUMB, RPS15, ESF1, ABO, RORA, TEAD1, COG5, TIMELESS, JAK2, ARHGAP42, ADGRE5, DNAJC1, LRCH1, PALS2, DCTN2,
ZMYND8, ESYT2, ZNF846, SMYD3, RHOA, EXO1, AGO1, EMSY, GDNF, USP34, ITCH, VOPP1, SCAP, RASSF3, TJP1, CMPK1, QKI, NPAT, DLK1, BRD10, SEMA3A, MYO3B, BRIP1, CDKAL1, GPATCH4,
NPLOC4, DGLUCY, KIAA1958, ADGRV1, HMBOX1, STK24, TBC1D22A, TEX10, TBL1XR1, KPNA4, CCT3, PA2G4, STIL, PI4KB, CTNNA1, TPCN1, SBF2, HNRNPU, PAN3, TUT4, NEBL, RBM20, ZFR, HSPA9, YY1
